Organism: Homo sapiens
Source: Enrichr library LINCS L1000 Chem Pert Consensus Sigs
Set type: genes differentially expressed after treatment with a drug or compound
Resource: https://maayanlab.cloud/sigcom-lincs/#/Download

Up-regulated or higher (246):
ABHD10, ACO1, ACSL1, ACTA1, ACTN2, AK1, ALOX5, ALOX5AP, AMPD3, ANGPT2, ANK2, ANPEP, APEX1, APPL2, ARPC3, ASAP1, ASRGL1, ATAD2, ATP11B, ATP6V0E2, ATXN7L3B, AUTS2, AZGP1, BAD, BBOX1,
BCL2A1, BHLHE41, BID, BIN1, BPI, C5AR1, CA12, CA2, CA9, CALB2, CANX, CCNB1IP1, CCNB2, CCR7, CD14, CD248, CDC123, CDCA3, CDH3, CDK14, CEACAM8, CETN2, CHFR, CHI3L1, CHI3L2,
CLEC2B, CMTM6, CNN2, COL15A1, COL3A1, COL5A2, COTL1, CRABP2, CSK, CSTA, CTSG, CTSH, CXCL1, CYB561, CYB5R2, CYP1B1, CYP4B1, CYTIP, DCTD, DEFA4, DHRS3, DLD, EEIG1, EGFL6, EIF2AK1,
ELANE, ELAVL1, EML4, ENPP2, EPHA3, ERP29, ESRP1, F3, FAM120A, FANCG, FCGR3B, FLNC, FLT1, FMO1, FPGS, FPR1, G0S2, GABRP, GATA3, GDI2, GGA2, GIMAP4, GNAI2, GPI, GPR183,
GRB7, GREB1, GSTA1, GYS1, HBB, HEBP2, HLA-DMB, HLA-DQB1, HOXA5, HOXB2, HOXC6, HSP90B1, HSPA5, HSPD1, IDH2, IFITM3, IFT57, IGF1, IGHMBP2, IL16, INAVA, ITGAM, IVNS1ABP, KCNJ15, KRT15,
KRT5, LGMN, LRRN3, LTB, LTF, LUM, LY6D, LYZ, MAN2B1, MB, MDFIC, MGP, MKNK2, MME, MMP7, MNDA, MOXD1, MPO, MPZL2, MS4A3, MSMB, MUC5AC, MYBPC1, MYL1, NAT10,
NDRG2, NEBL, NFATC3, NPY, NR2F2, NRP1, NTRK2, OAZ1, OPHN1, OXA1L, P3H2, PALMD, PARP2, PAX5, PCLAF, PCNA, PDAP1, PDE4B, PDZK1IP1, PKIA, PLBD1, POSTN, PPBP, PPP3CA, PRMT1,
PRPF4, PRRX1, PRTN3, PSAP, PSCA, PTP4A3, RARG, RARRES2, RASSF2, RGCC, RNASE2, RNASET2, RNF10, RPA3, RRAS2, RRM1, RSU1, S100A12, SCGB1A1, SCGB1D2, SEPHS1, SERPINA1, SERPINA5, SERPINB3, SET,
SF3B3, SKAP2, SLC25A6, SLPI, SNX10, SOD2, STEAP1, STOML2, SUPT16H, TACSTD2, TBC1D9, TCN1, TCTN2, THBS4, THEM6, THEMIS2, TLK2, TLR1, TMED10, TMED9, TNFAIP2, TNFSF10, TNNI1, TNNI2, TP63,
TPM3, TPPP3, TRIM29, TSPAN1, TSPYL5, TTN, TYMS, UNC119B, USP10, VAPB, WFDC2, WLS, YBX3, YES1, YWHAE, ZDHHC4, ZEB1, ZHX2, ZNF395, ZNF552, ZNF586

Down-regulated or lower (248):
ABCA8 ABCB1 ABCG2 ACE2 ACOT7 ADAMTS1 ADCY9 ADH1A ADH1B ADH1C AFP AGR2 AHSG ALDOB AMBP AOC1 APLP2 APOA2 APOB APOD AREG ASPN ATF3 BAG2 BCOR
BIK BMP2 BST2 C5 C7 C9 CADM1 CALB1 CCL20 CCND2 CD38 CD9 CDH17 CELF2 CES1 CGA CHN2 CHST7 CLCA1 CLIC2 CLIP3 COL11A1 COL14A1 COL4A6 CPS1
CRHBP CRP CSRP1 CST1 CTH CTNND1 CTSC CXADR CXCL10 CXCL11 CXCL13 CXCL9 CYP2C8 CYP3A4 DEFA5 DEFA6 DHRS2 DMBT1 DNAJC12 DNAJC6 DPEP3 DRAP1 DSG2 DSP EFHD1
ENPP1 ERLIN2 ETNK1 F2RL1 FABP1 FGG FGL1 FST FZD5 GADD45B GALNT7 GAS6 GATA6 GC GDF15 GLA GLS GOLIM4 GPA33 GPM6A GPX2 GSDME GSTM3 HACD3 HAMP
HDAC9 HEPH HHEX HMG20B HMGCS2 HMOX1 HOPX HSD17B6 HTRA1 ID4 IFI27 IFITM1 IGFBP1 IGFBP5 IL15 IL17RB IMPA1 IRS1 ISG15 ITFG1 ITGA8 ITGAV JCHAIN JUND KANK2
KLF10 KRAS KRT20 L1TD1 LAMA2 LAP3 LEFTY1 LGALS4 LIMS1 LRP12 MAOA MATN2 MEP1A MFHAS1 MICAL2 MINK1 MS4A4A MT1H MT1HL1 MT2A MTMR11 MTTP MYB NAT2 NCAM1
NEK3 NFKBIB NID2 NPTN NPTX2 NR2F1 NUPR1 OLFM4 P4HA1 PALLD PBLD PCCA PCK1 PCP4 PDE1A PDE2A PDGFC PDGFD PDGFRL PER2 PFN2 PHF1 PHF20 PLA2G15 PLAT
PLCB4 PLS3 POU2AF1 PRDX4 PRKCI PROM1 PRPSAP1 PRSS21 PTGER4 PTP4A1 PXDC1 RAMP1 RAP2A RAPGEF2 RBPMS RCAN2 RCN1 REG1A REG1B REG3A RHOB RPS4Y1 RSAD2 SATB2 SCG5
SCO2 SEL1L3 SERPINE2 SERPINI1 SLC12A2 SLC16A1 SLC19A2 SLC20A1 SLC26A3 SLC30A1 SMAD7 SORBS1 SPINK1 SPINK2 SST STK26 SULT1A1 SULT1A2 TBCB TCEAL9 TCIM TENT5A TFF3 TGFBI TIMM22
TIPARP TIPRL TNFAIP1 TOB1 TOX TOX3 TPD52 TPST2 TSN TSPAN5 TSPAN7 TSPAN8 TUBB2A TUBB2B TXNDC9 UCHL1 VAMP8 VDR VIL1 WT1 XPO7 ZCCHC2 ZG16

Gene set: SA-96835
